# CPC009 MCF7 24H-BRD-K45435259-10.0

Organism: Homo sapiens
Source: Enrichr library LINCS L1000 Chem Pert
Set type: genes differentially expressed after treatment with a drug or compound
Resource: https://clue.io/

Up-regulated or higher (66):
AAGAB, ABCA6, ACRV1, ADA, ADAMTS8, ALG12, ARF6, ARHGAP19, ARHGEF10, ASAP2, ATP6V1F, ATXN2L, BNIP3, CACNA1F, CADM4, CBLB, CCR1, CEP104, CHPF2, CLN8, CYFIP1, DPYSL4, EIF4E, EPB41L1, FAM50A,
FBXW10B, HSPB6, IFNA2, IMPG1, ITGA5, ITGA6, ITIH3, JMJD6, KCTD14, L1CAM, MACF1, MBNL1, MLNR, NCKAP1, NEMP1, NFIB, NOP14-AS1, NPRL3, NRXN2, OLFML2B, PIN1P1, PPP6R1, PRPF18, PRR5, PRY,
RABGAP1, RASA1, REEP4, RENBP, SNHG20, SOX11, SPDL1, SRCAP, TDRD3, TPI1, WASHC3, WFDC8, ZWILCH, ZWINT, ZXDB, ZXDC

Down-regulated or lower (108):
- EDNRB (endothelin receptor type B)
- RETREG2 (reticulophagy regulator family member 2)
- DUSP4 (dual specificity phosphatase 4)
- ATG9A (autophagy related 9A)
- DNAJC2 (DnaJ heat shock protein family (Hsp40) member C2)
- HLTF (helicase like transcription factor)
- CPNE3 (copine 3)
- CEP83 (centrosomal protein 83)
- ASRGL1 (asparaginase and isoaspartyl peptidase 1)
- EIF5A2 (eukaryotic translation initiation factor 5A2)
- TMEM97 (transmembrane protein 97)
- EBF2 (EBF transcription factor 2)
- AGK (acylglycerol kinase)
- ACP5 (acid phosphatase 5, tartrate resistant)
- ETS2 (ETS proto-oncogene 2, transcription factor)
- TSPAN6 (tetraspanin 6)
- CLCN7 (Cl-/H+ antiporter 7)
- SLC25A13 (solute carrier family 25 member 13)
- RXYLT1 (ribitol xylosyltransferase 1)
- CDK16 (cyclin dependent kinase 16)
- ARRB2 (arrestin beta 2)
- ACADL (acyl-CoA dehydrogenase long chain)
- COPS8 (COP9 signalosome subunit 8)
- ANAPC5 (anaphase promoting complex subunit 5)
- GSTZ1 (glutathione S-transferase zeta 1)
- DDAH2 (DDAH family member 2, ADMA-independent)
- OXA1L (OXA1L mitochondrial inner membrane insertase)
- INPP1 (inositol polyphosphate-1-phosphatase)
- WASHC4 (WASH complex subunit 4)
- ANXA11 (annexin A11)
- PPIL2 (peptidylprolyl isomerase like 2)
- ABCG1 (ATP binding cassette subfamily G member 1)
- NUP93 (nucleoporin 93)
- ABCA2 (ATP binding cassette subfamily A member 2)
- BCLAF1 (BCL2 associated transcription factor 1)
- LINC00588 (long independently transcribed non-coding RNA 588)
- DNPH1 (2'-deoxynucleoside 5'-phosphate N-hydrolase 1)
- RBM15B (RNA binding motif protein 15B)
- DOCK6 (dedicator of cytokinesis 6)
- DHX34 (DExH-box helicase 34)
- HEMK1 (HemK methyltransferase 1, mitochondrial release factors N(5)-glutamine)
- CERS4 (ceramide synthase 4)
- GALNT1 (polypeptide N-acetylgalactosaminyltransferase 1)
- EN1 (engrailed homeobox 1)
- CYP39A1 (cytochrome P450 family 39 subfamily A member 1)
- HMGCS1 (3-hydroxy-3-methylglutaryl-CoA synthase 1)
- CALCRL (calcitonin receptor like receptor)
- LSR (lipolysis stimulated lipoprotein receptor)
- ARHGAP33 (Rho GTPase activating protein 33)
- MTCL1 (microtubule crosslinking factor 1)
- PIN1 (peptidylprolyl cis/trans isomerase, NIMA-interacting 1)
- CTNNA1 (catenin alpha 1)
- E2F2 (E2F transcription factor 2)
- ARHGAP35 (Rho GTPase activating protein 35)
- KNOP1 (lysine rich nucleolar protein 1)
- IMPDH1 (inosine monophosphate dehydrogenase 1)
- DLGAP1 (DLG associated protein 1)
- TPD52L2 (TPD52 like 2)
- CYB561 (cytochrome b561)
- CCHCR1 (coiled-coil alpha-helical rod protein 1)
- CDHR1 (cadherin related family member 1)
- ALDH3B1 (aldehyde dehydrogenase 3 family member B1)
- METRN (meteorin, glial cell differentiation regulator)
- AQP1 (aquaporin 1 (Colton blood group))
- EBP (EBP cholestenol delta-isomerase)
- MICALL1 (MICAL like 1)
- ELAVL1 (ELAV like RNA binding protein 1)
- FBRS (fibrosin)
- ANXA2P1 (annexin A2 pseudogene 1)
- BECN1 (beclin 1)
- MNAT1 (MNAT1 component of CDK activating kinase)
- BACE2 (beta-secretase 2)
- KHDC4 (KH domain containing 4, pre-mRNA splicing factor)
- ARFGEF1 (ARF guanine nucleotide exchange factor 1)
- EML3 (EMAP like 3)
- DLEC1 (DLEC1 cilia and flagella associated protein)
- CASP5 (caspase 5)
- CD40 (CD40 molecule)
- ASPM (assembly factor for spindle microtubules)
- PLA2G4A (phospholipase A2 group IVA)
- TAF4 (TATA-box binding protein associated factor 4)
- DDX19A (DEAD-box helicase 19A)
- CALR (calreticulin)
- ADM (adrenomedullin)
- CASP3 (caspase 3)
- AGL (amylo-alpha-1,6-glucosidase and 4-alpha-glucanotransferase)
- PKP3 (plakophilin 3)
- DUS2 (dihydrouridine synthase 2)
- PSME2 (proteasome activator subunit 2)
- PGRMC1 (progesterone receptor membrane component 1)
- EZH1 (enhancer of zeste 1 polycomb repressive complex 2 subunit)
- CD24 (CD24 molecule)
- FLOT1 (flotillin 1)
- ANG (angiogenin)
- ATP2C1 (ATPase secretory pathway Ca2+ transporting 1)
- GATA4 (GATA binding protein 4)
- ATP2B2 (ATPase plasma membrane Ca2+ transporting 2)
- CRY2 (cryptochrome circadian regulator 2)
- CSGALNACT2 (chondroitin sulfate N-acetylgalactosaminyltransferase 2)
- TMEM109 (transmembrane protein 109)
- ADRB2 (adrenoceptor beta 2)
- CYP4A11 (cytochrome P450 family 4 subfamily A member 11)
- TSPAN4 (tetraspanin 4)
- DPT (dermatopontin)
- LINC01558 (long intergenic non-protein coding RNA 1558)
- ERAP1 (endoplasmic reticulum aminopeptidase 1)
- GFI1B (growth factor independent 1B transcriptional repressor)
- ASIC2 (acid sensing ion channel subunit 2)
